# Aliskiren_NCI-H2122

Organism: Homo sapiens
Source: Harmonizome dataset Tahoe Therapeutics Tahoe 100M Perturbation Atlas
Set type: drug perturbation
Association: gene-drug perturbation associations by differential expression of gene following drug perturbation
Measurement: gene expression by RNA-seq

Aliskiren perturbation in NCI-H2122 cell line (Tahoe Therapeutics)

Increased expression (100):
KYNU, ITGA2, SAMD4A, DDX60, LAMC2, MAP4K4, ELL2, FNDC3B, GRB10, IGF2, VEGFC, FLNB, TNFAIP8, TRIO, IMMP2L, PARD3, NFKB1, NAV2, SDC4, SPTBN1, ROBO2, RIGI, ENKUR, ANKRD11, NEBL,
AFF4, NFAT5, ELF2, FTL, MACF1, SOD2, PPARD, GLS2, INTS6, B4GALT5, KLF6, SH3KBP1, MT2A, TXNIP, ARB2A, UACA, SEPTIN9, ANO6, C1D, SDK1, FBF1, UBA6, FN1, NAP1L1, VIM,
ISG20, SLC5A3, NUFIP2, MDM2, ANKIB1, RAD51B, HNRNPA2B1, PFKFB4, PDZD8, NRG1, OLA1, TENM3, ZC3HAV1, SACK1A, KDM4B, CLIP1, EFNA5, ABCA5, ERGIC1, DUSP16, SMYD3, CRIM1, PAN3, EGFR, UBE2E2,
BPTF, SKIL, CD109, PCBP2, DSCAM, ABL2, ABCA1, KCNMA1, DISC1, STAT1, GNPDA1, GBE1, BAZ1A, AFDN, PAFAH1B1, WDR70, APLP2, KTN1, LPP, KLF7, ZBTB38, ST14, HIF1A, TMCC1, RSAD2

Decreased expression (100):
MUC16, PDE4D, HSP90B1, ATP2C2, SLC7A2, IGFBP3, SEMA3C, MMAB, LGALS3, AGAP1, LMO7, RAB11FIP1, ERO1A, IFIH1, BACE2, SRPK2, AKAP13, CSNK1A1, B2M, MTUS1, HSP90AA1, ESYT2, EPS8, PELI1, MACC1,
ARID4B, TRA2A, ATOSA, GPCPD1, FOXO3, ERRFI1, SLMAP, CSGALNACT1, LDLR, ZCCHC7, GARS1, PIAS1, ZMYND8, FDPS, RPS6, STC1, ELF3, USP6NL, COL6A3, PDIA3, CUX1, PDE3A, TRPM7, TMEM87A, KDM5B,
SCD, CEP350, JUP, ABHD17C, RCOR1, USP3, PTEN, CD55, CYP51A1, RREB1, GNAQ, MYOF, DNAJC1, ITGB1, IFIT2, STEAP4, PRRC2B, RAB8B, EVI5, ARIH1, DUSP4, RPL23, CXXC1, CANX, BIRC6,
AUH, EXT1, RALA, RAB1A, HMGCS1, UBC, FAM13A, BTG1, IGF1R, RTN4, GPBP1, ZNF609, KDM6A, TOR1AIP2, VCP, ATG14, NR3C1, S100A8, SHTN1, FOXO1, ITPRID2, GLG1, KMT2C, DST, PARD6B
